Gene set: SA-245650
Species: Homo sapiens
Database: Enrichr library LINCS L1000 Chem Pert Consensus Sigs
Set type: genes differentially expressed after treatment with a drug or compound
Resource: https://maayanlab.cloud/sigcom-lincs/#/Download

Up-regulated or higher (249):
FGL1 MCM10 SCRN1 CFHR2 TACC3 NUP37 SRM LGR5 COL1A2 ACOX2 HMGCS2 STAP1 UBE3C GPC3 GPSM2 PTGIS SELL DSP SCN3A ABCC4 LRRN3 MEOX1 PFKP ORM1 FST
DSG3 APOA2 ZMYND8 SERPINB2 OXLD1 FAM50B CNN3 GPRC5B F5 TYRP1 DHTKD1 GAB2 CALML5 MCM2 NEBL CHN1 RCN2 VPS28 CYP4F3 TSPAN12 CELF2 TRAF3 WSB2 PAN2 GAL
STK24 GPR171 APBB2 CYP1B1 CDC7 STK26 MCM3 ITIH3 STON1 LRRC15 GC MMP12 ASPM PTP4A3 TNIK PCLAF CCL19 TMEM38B CDC25B KRT16 DSG1 APOH PAX5 ASCL1 TYMS
MANSC1 SPRR1B GIMAP6 DES KLK5 IRS2 VTN NAP1L1 PDGFRA APOB SMCO4 C5 SGCE GALNT6 ALG5 KLHL41 AMBP JADE3 APOA1 VIM OIP5 GREM1 CEP57 BOP1 RASGRP2
LMNB1 RFC4 RFX5 SET IKZF1 CKM PRKCA RAB4A CD52 KRT6B HLA-DPA1 TFRC CISD1 GATM DDAH1 TNNC1 ALDOB UGT2B4 PRIM1 HEBP2 SEPHS1 PRSS3 DSC3 MCCC1 HLA-DPB1
ZNF586 ANP32A CERS6 MPO ZBTB18 FGFBP1 ZNF589 AGPAT5 ZEB1 UBR7 FXR1 SPRR1A GTPBP4 SLC29A1 CEMIP KDM5D GSTA1 FEN1 PRC1 KRT14 HP IDH2 EIF1AY S100A7 CST1
DPEP1 CXCL9 TCAP TMEM176A ROBO1 ALB AUTS2 SNRPB CXCL10 SNX7 MB ALCAM FBN2 PRG2 TM4SF4 PI3 SYNM CALML3 HMGCS1 PLCL1 ZNF395 AHSG HSPA14 PIGF SLC38A1
AKR1C3 ZNF750 CCNF CCND2 PCDH9 COL9A2 PHYH GTF3A SPRR2B CHMP4A FANCI SULF1 UGT2B28 PTDSS1 TXNL4A FGB REXO2 PLK1 DCTD HMGB2 IFRD2 TES EEF1D TMEM204 AKR1B10
CDC123 FADS2 CHPT1 S1PR4 GGH FGA S100A2 SLC27A2 GNAI1 MYB GYG1 LGR4 ECHDC3 SOX9 TIMM9 HNRNPA1 TSPAN8 MSH2 YTHDF1 BEX3 EIF3H NUP85 CCR2 SERPINC1 CLC
LGALS4 FOXM1 CR2 CCNB2 SERPINB5 SOX11 PAH DSC2 RAD23B TENM3 PEG10 POSTN PDE4B FN3KRP APOC3 MYO5C GMPS TTN KIF14 ARHGAP32 CIAO3 FGG PCNA DDHD2

Down-regulated or lower (242):
ABCA8, JAG1, GRN, COL4A5, MT2A, ECM1, TXNL4B, FZD1, AHR, MT1E, CCNB1IP1, GSN, MAN1C1, GOLGA8H, GSTP1, SPOCK1, PLP1, HLA-B, DDIT4, SLC14A1, ESR1, APOL1, IFI16, ACTG2, ELF3,
ZYX, SALL1, SGK1, PARP2, LMO2, GNLY, PODXL, PLAT, PLD3, PRF1, PDE2A, GAS7, BPIFA1, NFE2L2, NEU1, LDB2, ATP2B1, LAT2, TANK, NUDCD3, KRT19, ITGB2, ATF3, GFPT2, FUCA1,
LSM5, PUDP, MUC4, MOCOS, MITF, SCG5, BBOF1, PDP1, DUSP5, HLA-E, DEFB1, ABHD17A, GYPC, GALNT12, PLAUR, CDKN1C, DSTN, ZNF274, CD9, TNFAIP2, LYN, ADGRG6, DNAJB1, MSX1, MT1H,
ADO, REL, MT1G, PSAP, ITPRID2, HSPA6, IFI27, HOMER3, RELB, RNASE1, DBN1, SEL1L3, CSRP1, IFI30, ISG15, IGFBP2, A2M, MT1HL1, DUSP4, SRGN, BBX, MAGEH1, DIO2, HLA-C, PTK2,
PPP1R15A, APOD, MAOA, PLK2, ACP5, GPM6B, AQP1, CYP4B1, IFITM1, EIF2S3, S100A11, NBPF10, TCF25, IFITM2, IFITM3, FCER1G, RHOB, MAGEB2, CDK17, GDF15, CDKN2C, AVPI1, GULP1, SLC6A8, HLA-G,
TACSTD2, CXCL8, PRKACB, TFPI, RNASET2, STOM, NR4A3, OSMR, TRIM38, PLTP, SULT1A1, CST3, SYNE2, MAFF, LPCAT1, KRT18, RETREG1, SPON2, ELL2, GREB1, HMOX1, COL21A1, CCN3, ARL6IP5, HSPA2,
MT1X, SMC1A, KCNN2, NPIPB3, MT1M, CPS1, TXNIP, TNFAIP8, ADH5, GPNMB, NT5E, BASP1, TIMM22, CTSH, KLRB1, KDM6A, FOSL2, TBXA2R, TYROBP, PLA2G4A, CLIC2, MGAT4A, SULT1A2, UBB, CPM,
SETMAR, SLC30A1, VAMP8, RND3, CYBA, BHLHE41, FNDC3A, AQP3, IL32, KLF10, FBLN1, DDIT3, IER5, STS, CTH, KLRK1, MS4A1, CFD, HBB, PLA2G2A, TJP2, GLA, SLC44A4, LYVE1, HRH1,
HERPUD1, BLVRB, KLHL21, PRKAR2B, NKG7, TNFSF10, SUCLG2, MX2, SAT1, MLPH, MAP4K4, PDGFRL, AGRN, GPC1, ADAM10, NEDD9, CTSC, BAZ1A, TMEM59, AKAP12, TMC5, ICAM1, ALDOA, KCND3, SELENBP1,
PPM1H, PIR, MYLIP, MT1F, HMG20B, NAMPT, NDP, FAXDC2, CLEC3B, ACKR3, CCL5, UBA1, CAMK2N1, METRN, OFD1, CD46, MICB
